Gene list: SA-1459224
Species: Homo sapiens
Database: Enrichr library LINCS L1000 Chem Pert Consensus Sigs
Set type: genes differentially expressed after treatment with a drug or compound
Resource: https://maayanlab.cloud/sigcom-lincs/#/Download

Up-regulated or higher (242):
A2M, ACAP1, ACOT7, ACP5, ACTB, ADGRF5, ADGRG6, ADM, ALDH18A1, ALDOA, ANKRD46, APH1A, AQP3, ARG2, ARHGDIB, ARL1, ARMCX2, ATF3, ATG4A, ATP6V1A, AURKB, BEX3, BMP5, C1QA, CA4,
CALB2, CALML3, CAPG, CCDC86, CCL19, CCNC, CD27, CD34, CD48, CD52, CD55, CDC42, CDH1, CDKN1C, CEBPA, CFDP1, CHAC1, CHEK2, CHMP5, CIB1, CIT, CLCA4, CLEC2B, CNIH3, COL15A1,
COL3A1, COMMD10, COPB2, COXFA4L2, CRABP2, CTNND1, CTSB, CTSH, CXCL13, CXCL14, CXCL9, CXCR5, DDX60, DEFB4A, DNAJB1, DOCK9, DUOX1, ECI2, EDEM1, EDN3, EGFL6, EPHA3, ESR1, ESRP1, EVI2A,
EXOSC4, FABP5, FABP7, FAM174B, FOXD1, FOXF1, FUCA1, FZD6, GALNT3, GAP43, GDF15, GJA1, GLO1, GMFG, GNG12, GPX3, GUCA2A, GYPC, HACD3, HERC5, HEY1, HLA-DMA, HLA-DMB, HLA-DOB, HLA-DPA1,
HLA-DQA1, HLA-DRA, HOXB7, HOXC6, HPGD, HSD11B2, ID3, IFIT1, IFITM1, IFT57, IGF2BP3, ISG15, ISG20, ITGA6, KDELR3, KDM6A, KLK10, L1CAM, LAMA4, LAMP3, LASP1, LCP1, LGALS3, LGMN, LIMA1,
LMAN1, LOX, LPXN, LSM5, LTB, LY6H, LYRM4, MAGEH1, MALL, MAOA, MAP2K6, MARCKS, MATN2, MECOM, MFAP2, MMP12, MRPL13, MRPS16, MS4A12, MYO1B, NDFIP1, NEDD4L, NELL2, NGRN, NNAT,
NR1H2, NRIP3, NRP1, NT5E, OAT, PCGF2, PDCD4, PDE8A, PDK1, PEG10, PGK1, PI3, PJA2, PLA2G15, PLAC8, PLAT, PLEKHF2, PLK1, PLOD1, PLOD2, PLPP3, PLS3, PODXL, PRKCD, PRPH,
PRSS8, PSMD10, PTP4A1, PTPN13, PUDP, RAB20, RAD23B, RASGRP3, RCN2, RGCC, RGS10, RGS4, RHCG, RHOH, RIMBP2, RND3, RPL36, S100B, SCD, SCNN1B, SDC2, SELENOT, SERP1, SERPINB3, SGPP1,
SHROOM2, SLC26A2, SMPDL3A, SOSTDC1, SPARCL1, SPATS2L, SPINK5, SPINT2, SPRR1A, SPRR2B, SPRR3, SRGN, SSR1, SST, STC1, STMN2, SWAP70, TACSTD2, TBC1D9, TCEAL9, TCF21, TFPI, TFRC, TMEM14B, TMEM176A,
TMEM176B, TMEM259, TMEM45A, TMPRSS2, TNFSF10, TSPAN1, UBE2C, UCP2, VAMP5, VAMP8, VASH1, VSNL1, WFDC1, WSB1, WWTR1, ZC2HC1A, ZG16

Down-regulated or lower (249):
ABAT, ABCC3, ACADVL, ACTA1, ACTN1, ADGRG2, ADIRF, ADO, AEBP1, AGAP1, AGR2, AKR1C1, AKR1C2, AKR1C3, ALDH3A2, AMIGO2, ANKRD10, ANPEP, ANXA4, AOX1, APOA1, AQP9, AREG, ARPP19, ASXL2,
ATMIN, AUTS2, AXL, AZGP1, AZU1, BAZ2B, BCL6, BCR, BEX1, BGN, BID, BPI, BTG2, C1RL, C5AR1, CARD10, CCDC81, CCL4, CDC20, CDKN2A, CEACAM5, CEACAM6, CEACAM8, CHEK1, CHMP4A,
CLC, CLEC7A, CLU, COCH, COL10A1, COL11A1, COMP, CRIP1, CRK, CRYAB, CST1, CST3, CTPS1, CX3CR1, CXCL3, CXCL5, CXCL6, CYP4F3, DAPK1, DDAH1, DEFA4, DIXDC1, DKK3, DNAJA3, DPYSL2,
DPYSL3, EFHD1, EIF1AY, ELANE, ENAH, ENC1, ENPP4, EOGT, ERBB4, EREG, ESF1, FADS1, FADS2, FBXO11, FCGR3B, FEZ1, FHL1, FKBP11, FPR1, FUT9, GABRP, GALNT14, GAS1, GCH1, GLG1,
GPR88, GPRC5B, GPX2, GREM1, GUSB, GZMB, HBD, HDAC4, HMGCS1, ID4, IKZF1, IL17RB, INAVA, INHBA, INPP4A, IRAK3, IRS2, ITGAM, ITGBL1, JMJD6, KCNJ2, KDM5D, KIF13B, KIF16B, KIT,
KLF2, KLRD1, KLRF1, KLRK1, KRT19, KRT23, KRT7, LAMB2, LAPTM4B, LGR5, LIPC, LMCD1, LMO3, LMOD1, LTF, MAGED1, MANSC1, MAVS, MFAP5, MGAM, MICAL2, MICALL2, MMP7, MN1, MS4A3,
MSLN, MTMR11, MXRA7, MYBPC1, MYH11, MYL2, MYO5C, MYRF, NID1, NPIPA1, NPY1R, NR0B1, NUCLEOLIN, OLFM4, OXTR, P2RY13, PBX1, PCNA, PDE4A, PDE4DIP, PDLIM5, PELI2, PGGHG, PIK3R1, PIP,
PLAAT3, PLCB4, PLN, PMP22, PNMA2, PPP1R7, PPP3CA, PRELP, PRTN3, PTGER4, PTGIS, PTS, QKI, RAB40B, RASSF2, RECQL, RNF128, RNF44, RPS4Y1, S100A12, S100A8, S100A9, S100P, SCGB1D2, SCGB2A2,
SERPINA1, SERPINB2, SH3BP4, SLC12A2, SLC39A14, SLC7A11, SMAD3, SORBS2, SORL1, SOS2, SOX9, SPOCK1, SPR, SRSF5, ST18, STK26, STK38L, SULF1, SYNM, SYT1, TCN1, TGFBR3, THBS2, THBS4, TLE4,
TLR4, TM4SF4, TMPRSS3, TNFAIP2, TNFAIP6, TOX3, TPM2, TPP1, TRIM29, TRIP6, TSPAN8, UAP1, UBQLN2, UBR7, VCAM1, VCAN, VPREB1, WASF1, WT1, YPEL1, ZBTB16, ZEB2, ZNF365, ZW10
